Gene set: Markers Of Gigantocellular Group In Myelencephalon PMID22996553
Species: Mus musculus
Database: Enrichr library HDSigDB Mouse 2021
Study: PMID:22996553
Set type: gene signatures collected for Huntington's disease research
Resource: https://www.hdinhd.org/

Genes (15):
- Slc30a3 (solute carrier family 30 (zinc transporter), member 3)
- En1 (engrailed 1)
- Minar2 (membrane integral NOTCH2 associated receptor 2)
- Crhbp (corticotropin releasing hormone binding protein)
- Vsx2 (visual system homeobox 2)
- Nptx2 (neuronal pentraxin 2)
- Penk (preproenkephalin)
- Sst (somatostatin)
- Dmrt3 (doublesex and mab-3 related transcription factor 3)
- Hs3st2 (heparan sulfate (glucosamine) 3-O-sulfotransferase 2)
- Adgrg2 (adhesion G protein-coupled receptor G2)
- Cercam (cerebral endothelial cell adhesion molecule)
- Htr2c (5-hydroxytryptamine (serotonin) receptor 2C)
- Onecut2 (one cut domain, family member 2)
- Cartpt (CART prepropeptide)
